Organism: Homo sapiens
Source: Harmonizome dataset Tahoe Therapeutics Tahoe 100M Perturbation Atlas
Set type: drug perturbation
Association: gene-drug perturbation associations by differential expression of gene following drug perturbation
Measurement: gene expression by RNA-seq

Increased expression (100):
TXNRD1 CYP24A1 MCL1 PHLDA1 CES1 SLTM GPRC5A PLEC EFNA5 FTH1 NAMPT CD55 SOD2 SDC4 LRP1B SCD ABLIM1 DSCAM ST14 RNF213 BIRC3 LMO7 GCLC CANX PTGS2
ELF3 OSMR CPE B2M LAMB3 LAMC2 MCTP1 CCNL1 NR4A1 MGST1 STAT1 TES ACSL3 HSP90AB1 SLC16A3 VMP1 UGDH EGR1 MX1 AKR1C1 NR3C1 ARL6IP1 DOCK5 KIAA1217 NIBAN2
SMIM14 SLC5A3 EZR MYO6 TMTC2 MKI67 PIK3R3 JUP CTNND1 EIF2AK2 ADGRF1 FOXP1 CCL20 APP CCND1 SQSTM1 TNIP1 TKT PRKAR1A NFKBIA PCBP2 NRIP1 SMAD3 ASPH MYH9
FBXO11 SKIL PLOD2 NFE2L2 AHNAK EEF2 RABGEF1 STAT3 NPM1 SLC7A11 GRB10 CCNG2 PLSCR1 APLP2 PRKCE ANXA2 SF3A1 RAP2B GULP1 ARGLU1 SRCAP CSDE1 CTNNA1 PTPN12 PABPC1

Decreased expression (100):
GAPDH, HSP90B1, EGFR, TMSB10, FAM13A, THSD4, ERO1A, PTPRM, S100A10, MT2A, SHANK2, CAV1, GPC6, PTMA, TSC22D2, SEC61G, NGLY1, ACTG1, CAMTA1, MYOF, FNDC3B, NDRG1, ITGB1, SEPTIN2, HELZ,
UBA6, TTC3, WSB1, PYGL, PDE8A, KRT18, GBE1, IGFBP5, RPS25, KDM3A, NBEAL1, RBM39, S100A6, BRWD3, BRWD1, ANKRD37, KMT2E, PDE4D, RPL37A, MXI1, SEC31A, ANXA1, RICTOR, ZMYM2, PPFIA1,
OFD1, BIRC6, H1-0, SUMF1, DDX17, HERC4, P4HA1, SRP54, STC1, GOLGA4, OGA, TANC2, NIPBL, KCMF1, NPAS2, HILPDA, CIB1, RBPJ, KCNMA1, AKAP12, KMT2C, HDLBP, AKAP13, HSPA5, VOPP1,
RPS6, PUM2, DDIT4, BNIP3L, GNAS, MORF4L2, MARK3, TMF1, NFAT5, ZFAND6, BAIAP2L1, GSK3B, BMP7, CSNK1A1, TPI1, USP3, KHDRBS1, TLK1, BZW1, CERT1, UBC, KDM2A, RPL34, TOP1, CEACAM6

Gene set: Bestatin (hydrochloride)_NCI-H1573
Bestatin (hydrochloride) perturbation in NCI-H1573 cell line (Tahoe Therapeutics)
